Organism: Homo sapiens
Source: Enrichr library LINCS L1000 Chem Pert
Set type: genes differentially expressed after treatment with a drug or compound
Resource: https://clue.io/

Up-regulated or higher (86):
AGR2 AKR1C3 ALDH3A2 APOD AQP1 ATP2B1 BAG2 BCL6 BHLHE41 BTG1 CADPS2 CAMK2N1 CCNG2 CFI CHN1 COL3A1 COL4A5 COL9A2 CTSH DHCR24 DUSP6 DYNLT3 ENPP2 EPN2 EPS8
EXPH5 FADS2 HNMT HOOK2 HOXA10 HSD17B11 IGFBP5 IMPA2 KCNJ15 KIAA0485 KYNU LIMCH1 LYZ MAOB MGP MTUS1 MYH11 MYRF NQO1 NUPR1 OSR2 PAQR6 PDE4D PKP4 PLN
POLG2 PRDX2 PTGS1 PTN RAB11FIP2 RAMP1 RNASE1 RNASET2 S100P SCD SCD5 SELENOP SERPINA1 SERPINB3 SERPINF1 SLC16A6 SOX9 SPARCL1 STK26 TBX3 TCTN1 TENT5A TESC TNIK TOX3
TPSAB1 TPSB2 TRPS1 TSPAN8 TXNIP WFDC1 WSB1 XIST XK ZBTB18 ZFP36

Down-regulated or lower (46):
EFEMP1 FOSL1 SERPINE2 CKS2 GGH BEX3 GCH1 CSRP2 IGHM CDA S100A2 RGS4 NUDT11 TUBB6 DUSP2 FABP5 CES1 PMM2 TARBP1 DSG2 JMJD6 ACKR3 SRSF6 FZD2 SERPINE1
TIGAR NUSAP1 FXYD5 IGFBP3 PENK KLF6 POLE2 KLF10 TMSB15A NETO2 EGR2 PRKAR2B IFI16 MXRA7 STMN1 VGLL4 ZMYM2 CTNNAL1 HSPH1 KLF2 DSE

Gene set: LJP007 PC3 24H-dasatinib-3.33
